Gene list: BI-3406_Hs 766T
Species: Homo sapiens
Database: Harmonizome dataset Tahoe Therapeutics Tahoe 100M Perturbation Atlas
Description: BI-3406 perturbation in Hs 766T cell line (Tahoe Therapeutics)
Set type: drug perturbation
Association: gene-drug perturbation associations by differential expression of gene following drug perturbation
Measurement: gene expression by RNA-seq

Increased expression (100):
- MT2A (metallothionein 2A)
- NFATC2 (nuclear factor of activated T cells 2)
- B2M (beta-2-microglobulin)
- CD44 (CD44 molecule (IN blood group))
- TGM2 (transglutaminase 2)
- HSP90AA1 (heat shock protein 90 alpha family class A member 1)
- HSP90AB1 (heat shock protein 90 alpha family class B member 1)
- APLP2 (amyloid beta precursor like protein 2)
- YBX1 (Y-box binding protein 1)
- EEF2 (eukaryotic translation elongation factor 2)
- SMAD3 (SMAD family member 3)
- RPS8 (ribosomal protein S8)
- IFITM3 (interferon induced transmembrane protein 3)
- RPS12 (ribosomal protein S12)
- RACK1 (receptor for activated C kinase 1)
- RPL23 (ribosomal protein L23)
- IFITM1 (interferon induced transmembrane protein 1)
- SLC2A1 (solute carrier family 2 member 1)
- GPRC5A (G protein-coupled receptor class C group 5 member A)
- RPL37 (ribosomal protein L37)
- ARRDC3 (arrestin domain containing 3)
- RPS6 (ribosomal protein S6)
- MBNL1 (muscleblind like splicing regulator 1)
- SLCO4A1 (solute carrier organic anion transporter family member 4A1)
- RPL3 (ribosomal protein L3)
- FTH1 (ferritin heavy chain 1)
- PLEC (plectin)
- MKI67 (marker of proliferation Ki-67)
- RPS19 (ribosomal protein S19)
- RFX2 (regulatory factor X2)
- IFI6 (interferon alpha inducible protein 6)
- LOC112694756 (uncharaterized LOC112694756)
- RPS4X (ribosomal protein S4 X-linked)
- NDRG1 (N-myc downstream regulated 1)
- FLNA (filamin A)
- KLF5 (KLF transcription factor 5)
- RPL17-C18orf32 (RPL17-C18orf32 readthrough)
- RPLP2 (ribosomal protein lateral stalk subunit P2)
- HSPA8 (heat shock protein family A (Hsp70) member 8)
- PCDH1 (protocadherin 1)
- MSN (moesin)
- CENPF (centromere protein F)
- RPL21 (ribosomal protein L21)
- IFI27 (interferon alpha inducible protein 27)
- TPM3 (tropomyosin 3)
- RPL36 (ribosomal protein L36)
- PPDPF (pancreatic progenitor cell differentiation and proliferation factor)
- SRRM2 (serine/arginine repetitive matrix 2)
- PKM (pyruvate kinase M1/2)
- PHLDA1 (pleckstrin homology like domain family A member 1)
- RPS14 (ribosomal protein S14)
- RPL7 (ribosomal protein L7)
- RPS3 (ribosomal protein S3)
- CSNK1A1 (casein kinase 1 alpha 1)
- SLK (STE20 like kinase)
- JAG1 (jagged canonical Notch ligand 1)
- SIK3 (SIK family kinase 3)
- MYH9 (myosin heavy chain 9)
- HNRNPA2B1 (heterogeneous nuclear ribonucleoprotein A2/B1)
- RPLP1 (ribosomal protein lateral stalk subunit P1)
- RPS13 (ribosomal protein S13)
- RPL11 (ribosomal protein L11)
- KIAA1217 (KIAA1217)
- RPS2 (ribosomal protein S2)
- RPL31 (ribosomal protein L31)
- EIF2AK2 (eukaryotic translation initiation factor 2 alpha kinase 2)
- TOP2A (DNA topoisomerase II alpha)
- POTEF (POTE ankyrin domain family member F)
- IFI44L (interferon induced protein 44 like)
- NPM1 (nucleophosmin 1)
- EEF1G (eukaryotic translation elongation factor 1 gamma)
- ANXA1 (annexin A1)
- RPL12 (ribosomal protein L12)
- DSTN (destrin, actin depolymerizing factor)
- SEPTIN9 (septin 9)
- RPS27 (ribosomal protein S27)
- ALDH3A1 (aldehyde dehydrogenase 3 family member A1)
- MT1E (metallothionein 1E)
- KTN1 (kinectin 1)
- HNRNPA1 (heterogeneous nuclear ribonucleoprotein A1)
- FTL (ferritin light chain)
- LAMA5 (laminin subunit alpha 5)
- HSPD1 (heat shock protein family D (Hsp60) member 1)
- RPL37A (ribosomal protein L37a)
- DIAPH1 (diaphanous related formin 1)
- PPP1R15A (protein phosphatase 1 regulatory subunit 15A)
- SH3PXD2A (SH3 and PX domains 2A)
- ANO6 (anoctamin 6)
- EIF4G2 (eukaryotic translation initiation factor 4 gamma 2)
- UBC (ubiquitin C)
- RPL5 (ribosomal protein L5)
- LDHA (lactate dehydrogenase A)
- MYOF (myoferlin)
- EEF1A1 (eukaryotic translation elongation factor 1 alpha 1)
- NCOR2 (nuclear receptor corepressor 2)
- FOSB (FosB proto-oncogene, AP-1 transcription factor subunit)
- ANKH (ANKH inorganic pyrophosphate transport regulator)
- RPL30 (ribosomal protein L30)
- SYNE2 (spectrin repeat containing nuclear envelope protein 2)
- ECE1 (endothelin converting enzyme 1)

Decreased expression (100):
- TIMP3 (TIMP metallopeptidase inhibitor 3)
- CD55 (CD55 molecule (Cromer blood group))
- IL1RAPL1 (interleukin 1 receptor accessory protein like 1)
- FLNB (filamin B)
- HSPA5 (heat shock protein family A (Hsp70) member 5)
- DPYD (dihydropyrimidine dehydrogenase)
- PHLDB2 (pleckstrin homology like domain family B member 2)
- ABI3BP (ABI family member 3 binding protein)
- SULF1 (sulfatase 1)
- AHNAK (AHNAK nucleoprotein)
- ALCAM (activated leukocyte cell adhesion molecule)
- SLC35F3 (solute carrier family 35 member F3)
- MECOM (MDS1 and EVI1 complex locus)
- TRIO (trio Rho guanine nucleotide exchange factor)
- FUT8 (fucosyltransferase 8)
- HERC4 (HECT and RLD domain containing E3 ubiquitin protein ligase 4)
- ZEB1 (zinc finger E-box binding homeobox 1)
- ADAMTS6 (ADAM metallopeptidase with thrombospondin type 1 motif 6)
- PDLIM5 (PDZ and LIM domain 5)
- ADAMTS16 (ADAM metallopeptidase with thrombospondin type 1 motif 16)
- EPB41L1 (erythrocyte membrane protein band 4.1 like 1)
- PALLD (palladin, cytoskeletal associated protein)
- RBM39 (RNA binding motif protein 39)
- CANX (calnexin)
- ANO1 (anoctamin 1)
- NAMPT (nicotinamide phosphoribosyltransferase)
- IGF2 (insulin like growth factor 2)
- ARFGEF2 (ARF guanine nucleotide exchange factor 2)
- RABGAP1L (RAB GTPase activating protein 1 like)
- ZMYND8 (zinc finger MYND-type containing 8)
- PSD3 (pleckstrin and Sec7 domain containing 3)
- DDX60L (DExD/H-box 60 like)
- ITGA6 (integrin subunit alpha 6)
- ZCCHC7 (zinc finger CCHC-type containing 7)
- CDH11 (cadherin 11)
- GRB10 (growth factor receptor bound protein 10)
- TMSB4X (thymosin beta 4 X-linked)
- GARS1 (glycyl-tRNA synthetase 1)
- DLG1 (discs large MAGUK scaffold protein 1)
- EXOC6B (exocyst complex component 6B)
- DGKH (diacylglycerol kinase eta)
- UTRN (utrophin)
- BLCAP (BLCAP apoptosis inducing factor)
- ITCH (itchy E3 ubiquitin protein ligase)
- ASAP2 (ArfGAP with SH3 domain, ankyrin repeat and PH domain 2)
- ZC3HAV1 (zinc finger CCCH-type containing, antiviral 1)
- RAI14 (retinoic acid induced 14)
- HSP90B1 (heat shock protein 90 beta family member 1)
- ITGBL1 (integrin subunit beta like 1)
- ITSN1 (intersectin 1)
- MINDY2 (MINDY lysine 48 deubiquitinase 2)
- EMP1 (epithelial membrane protein 1)
- LMO7 (LIM domain 7)
- SLCO1B3 (solute carrier organic anion transporter family member 1B3)
- CALU (calumenin)
- FNDC3A (fibronectin type III domain containing 3A)
- ASAP1 (ArfGAP with SH3 domain, ankyrin repeat and PH domain 1)
- NCOA3 (nuclear receptor coactivator 3)
- IARS1 (isoleucyl-tRNA synthetase 1)
- NRIP1 (nuclear receptor interacting protein 1)
- C4BPB (complement component 4 binding protein beta)
- AGMO (alkylglycerol monooxygenase)
- FOXO1 (forkhead box O1)
- SEC31A (SEC31 homolog A, COPII component)
- TRPC4AP (transient receptor potential cation channel subfamily C member 4 associated protein)
- OXR1 (oxidation resistance 1)
- HM13 (histocompatibility minor 13)
- FSTL1 (follistatin like 1)
- GLG1 (golgi glycoprotein 1)
- EXOC4 (exocyst complex component 4)
- ANKHD1 (ankyrin repeat and KH domain containing 1)
- KCNMA1 (potassium calcium-activated channel subfamily M alpha 1)
- CAVIN1 (caveolae associated protein 1)
- RPS6KC1 (ribosomal protein S6 kinase C1)
- TBC1D22A (TBC1 domain family member 22A)
- APBB2 (amyloid beta precursor protein binding family B member 2)
- HDLBP (high density lipoprotein binding protein)
- CDK13 (cyclin dependent kinase 13)
- EGFR (epidermal growth factor receptor)
- PTMA (prothymosin alpha)
- NEK7 (NIMA related kinase 7)
- DOCK5 (dedicator of cytokinesis 5)
- MBOAT2 (membrane bound glycerophospholipid O-acyltransferase 2)
- PRSS23 (serine protease 23)
- CDK6 (cyclin dependent kinase 6)
- ARL6IP1 (ARL6 interacting reticulophagy regulator 1)
- COPB1 (coat protein complex I subunit beta 1)
- SPAG9 (sperm associated antigen 9)
- KDM3A (lysine demethylase 3A)
- LMAN1 (lectin, mannose binding 1)
- THBD (thrombomodulin)
- DSG2 (desmoglein 2)
- SULF2 (sulfatase 2)
- NBEAL1 (neurobeachin like 1)
- KLF12 (KLF transcription factor 12)
- EIF4G3 (eukaryotic translation initiation factor 4 gamma 3)
- PODXL (podocalyxin like)
- TNS3 (tensin 3)
- ARPC5 (actin related protein 2/3 complex subunit 5)
- COL4A5 (collagen type IV alpha 5 chain)
